Organism: Homo sapiens
Source: Harmonizome dataset Carcinogenome Chemical Perturbation Carcinogenicity Signatures
Set type: small molecule perturbation
Association: gene-small molecule perturbation associations by differential expression of gene following small molecule perturbation
Measurement: gene expression by L1000 assay

Increased expression (940):
COL11A1, COMP, PROS1, CCP110, PEX11A, DHRS2, RLN2, GSTM2, ZNF562, PRSS23, L2HGDH, STEEP1, ZNF350, MMP23B, FLCN, MMP2, DNAJB14, CBLL1, SLC27A3, SSBP2, ZNF669, TESK2, GHR, RYR2, C5,
BMP4, DENND2D, FGF22, NUDT19, PDE6B, CDC73, SETD6, COL8A2, NFKBIE, AGL, ZNF197, FBXO3, LDOC1, IRF9, TRAPPC11, ELF2, AIRIM, HLA-DRA, SLC35A1, PLAAT4, RFPL3, PDGFRL, ACAA1, KERA, IFNB1,
ZBTB44, TMEM165, C2CD5, PCDHGA8, OPN1MW3, PKIA, DCAF13, BET1, UPK1A, PLAAT2, RNF13, MMP1, PKDREJ, SLC9A2, KRABD4, ZNF492, SLC25A16, TIMM8A, ADAM9, LPAR4, OPRK1, HERC6, DPYD, NIPSNAP3B, ASTN1,
ZNF813, TVP23B, RLN1, NEMF, NT5C2, SOX2, SPAM1, CRYM, KANSL1, CDADC1, GPR6, SYNPO2, CDK20, SLC35F5, FAM13B, ZNF280B, KAT2B, CSH2, GRM6, UBE2W, MIS18BP1, PLA2G12A, RFPL2, PRR14L, MAGEA8,
SH3GL3, ST3GAL5, ZNF571, LAMTOR3, ZNF223, ZNF154, ACADSB, ZCCHC2, PSMA2, NAP1L2, ADO, TTBK2, PRRG4, ZW10, TAF11, TXNL4B, DUSP11, KCNJ4, PIK3C3, KCNA3, ZSCAN12, CPEB3, MYLIP, SLC27A6, PMS2,
HUNK, KRT38, NMBR, PTN, TIMP2, IFIT1, NXPE3, PLSCR1, RGSL1, LRIG2, BLZF1, KLK2, ZBTB3, RDH14, GUCY1B1, DPP4, SMNDC1, ZNF217, RHOBTB1, ETV3, FCHO1, CD300C, IFI6, TRPV5, CNKSR2,
OR3A3, SLITRK2, ZP2, GRM3, TTI1, TOGARAM1, CHIT1, FAM124B, IGSF1, CTAGE1, OTUD4, RBL1, NDUFAF5, UBQLN2, CAB39L, NDUFA5, XIAP, KCNAB1, TMEM254, TRIM24, YIPF4, FXYD7, RNF17, P2RY1, TAF2,
RGS7, ZBTB7C, FAM8A1, FMR1, PPM1B, SLC24A3, OPN1SW, TRHR, NME5, TAF5, SYN3, PPP4R3B, N4BP2L1, TCEANC2, MAP9, RBPJL, PGK2, BEAN1, HLA-DMA, ISOC1, RRH, IFIT2, CCR9, GUCY1A2, MMUT,
ZNF267, CHRFAM7A, TCEAL1, MROH7, KCND2, CEP97, TAAR2, ZSCAN16, SLC24A4, ACSM3, COL14A1, CCDC121, SMIM41, MOG, NPHS1, WRNIP1, RSAD2, SPANXB1, FUBP3, AGO1, UNC13A, DNASE2B, SLC15A3, IGFBP3, ZNF667,
SGMS1, SHFL, RSPH6A, LECT2, MTM1, HAT1, GALR3, IMPACT, TZMP1, DHX40, CERK, VENTX, FBXO22, PIWIL2, GPR50, TTC33, GABRG2, CNPY3-GNMT, TCP10L, SMIM29, PDYN, PAK1IP1, PHAF1, GPR132, ZNF550,
CCDC28A, ADH1A, NKAPD1, TMED7, THAP10, UPK3A, SLC30A4, ZNF257, CAPZA2, GABARAPL2, GPR21, TAS2R8, TAS2R3, TAS2R4, SLC1A6, THRB, PMFBP1, RSF1, KIAA1614, PACRG, SYNGR4, TULP2, DNAJB9, ZFR2, DPM1,
CR1, NOD2, PTPRD, DDX4, ZCCHC10, DPPA4, NANOS3, KLHDC2, SMAD7, SLC7A2, OR3A1, TOPBP1, DACT1, CCDC30, ATP1B4, RBM48, APOBR, CCT8L2, TRIM52, HTR1E, MINPP1, APOE, CACNB4, KCNJ2, MED23,
RPE65, FGR, HTR1B, ZNF222, CHN1, KRT37, TEC, DGKE, QPCTL, KIF26B, MC3R, ZNF34, DNM3, HERC3, RECQL, ZNF362, FCGR2B, MAGOHB, SCN2B, CPA4, ARPP21, CCDC82, SBDS, OAS2, GDPD3,
SYT12, SCNN1D, RCBTB2, CROT, HHEX, RPGRIP1, RASL11B, MAPK10, GTPBP8, PSG7, CSHL1, TMEM255A, APAF1, IFIH1, LIN7B, G6PC2, C5AR2, ZNF334, ZNF85, ZNF613, ZNF184, TAS2R1, TASP1, DRD4, NME6,
GP5, ZNF493, TSPAN2, ALPK1, PARM1, DNAAF3, FCF1, CLN8, AIPL1, GCC2, SGPP2, WASHC5, FIS1, EPHX3, KIF13A, OMD, SGCA, MAG, LDHAL6B, FICD, KRT86, CRYZ, CA5B, FBXO11, ZNF180,
ITFG1, ABAT, USP27X, ICAM5, TLR5, FBXL12, FAM135A, MMP13, TMEM50A, CD101, WDR41, KRT13, PDE4A, HINFP, RFWD3, FGL1, TAF5L, PPP1R3D, NR1H4, VAV3, GPR19, STYK1, IKBKE, PILRA, NOTCH2NLB,
EFHD1, GUCY1A1, CHRNG, CCDC47, ZNF135, ZNF804A, PSMB10, SNAP91, H2AP, NLRP2, IFNA6, P2RY4, PLS1, KCNA1, MMP27, BMP2K, TIMM50, ALMS1, GLRX2, DAPP1, OBP2B, SORCS3, KCNMB4, PLPPR1, SMURF2,
RAB4A, MAGT1, SYN2, IL2, LGALS12, SP4, ZNF587B, KLHL29, CHMP5, RFX3, EXOC6B, NANOG, PPP2R5E, ITGA8, DNAI7, HIGD1B, MBTD1, GPR75, TAS2R16, NACA2, KLHL3, RYR3, FN3K, SLCO3A1, FGF16,
TRAIP, DIAPH3, ZNF44, PSG4, MS4A5, KCNA10, TCEAL2, ADCY10, ADCYAP1R1, ALPK3, ANO2, CYP7B1, IFNW1, NTF3, KRT23, PPIAL4H, SLC5A4, OR7A17, XRCC2, PPP1R2C, ITGAX, MPP2, BCO1, PBX1, TMSB15C,
RIT2, ACKR2, TTC9, SMG1, GRIA3, SUSD4, CD200R1, NEK7, LSM5, DET1, TRPC3, CELF2, SCTR, PPM1D, SLC6A5, AMMECR1, SMC5, PHC3, UTF1, HPCA, H2BC21, RAVER2, PRKAR2B, SEMA3E, LYN,
WNT1, OR2J3, ZNF500, RIPK2, MMP25, NCAN, RAB40A, SEMG2, APOC1, CTRL, KNL1, DCAF4, SLC4A8, ATP6V0A2, APOF, ZNF471, TMA16, ZKSCAN7, ZNF75D, PDE1C, EPN2, SEMG1, DMAC2L, CRBN, HTR1A,
MYLK3, GNE, HAO1, TRIM56, PLXDC2, SCN4A, GABRA4, ADAM21, MOB3B, ZNF573, ABI3BP, SCAI, ARMCX5-GPRASP2, ZIC4, CERT1, CAMK1G, RNF111, SLC26A4, PRKACG, PLAAT1, TOPORS, EMC10, MBNL3, NUAK1, FAM204A,
INHBC, ZSCAN18, LIM2, CACNA1H, ARMCX1, MYH10, RAD51AP1, SEC14L5, UBE2D1, SLC9A8, SLC16A8, PIGV, GRM2, MYF5, ZNF37A, RIGI, MORC3, ATG2B, OR1E2, TMEM212, KRT33B, RSRP1, EGF, ANKS1B, MSR1,
BTN2A1, KIF1A, SPTA1, ADSS2, TSNAX, GCNT2, SCN7A, ZIM2, PARD6B, PDE12, SERPINI2, ENDOU, DKK3, MEAF6, PDE10A, H2BC3, KCNMB3, MTMR7, STXBP3, DND1, TEX12, SEC14L4, IAPP, DNMT3A, IMPG1,
TNFSF15, ZNF175, CYP3A43, ZBTB10, NR3C2, SLC9A5, GAS2, CDH9, OR11A1, ARHGAP22, VPS41, AOC2, ARID5B, MAMLD1, MTO1, INSL3, MN1, VSX1, SLC17A2, GABRA1, DDI2, DECR1, OR12D3, HYAL4, HSD17B6,
SUSD5, ZNF639, ZBP1, MGAM2, MPIG6B, ACP5, GPR63, CT55, GRK3, FGD2, SNX27, CEP135, HESX1, TRA2A, GK2, SHPK, DRD1, SLC2A10, SENP6, RXFP3, IL12A, OLIG2, AMELY, ANKMY1, CHRNA10,
FBXO40, BCOR, MAGIX, B3GALT5, PCDH11X, OR2H2, KHDC1L, SECISBP2, SCN11A, MATN3, NTN3, ZNF304, SCN2A, MMAB, ENTPD5, NELL1, IKZF4, ZNF440, EFR3B, NPIPA6, TMEM184C, COLEC10, DOP1A, FGFR3, ADH6,
GINS1, KLHL20, CALCR, KCNA5, LOC102724023, ANKRD34C, ZNF365, RB1CC1, DOP1B, SCN3B, LILRB4, SARDH, TCL1B, NEU2, OR2B2, ACTL7A, FOXE3, PTGER4, CRYBA4, CEP15, CCL16, TXNDC9, TEX13A, LAMP2, KLHL35,
GATA3, ZNF606, ELK4, HS3ST3B1, KLHL9, IGSF6, LY6H, CCDC181, SOX30, PLSCR2, TENT4A, ITGAM, GH1, ABHD18, ANGEL2, OMP, SLC38A4, ENPP4, CCNJL, ZNF268, ARG2, ENC1, TAS2R7, CCR1, TSHB,
BTC, SLC34A2, FAM90A1, ZNF214, KIF3A, S100G, CENPQ, GNAT2, HEY2, GREB1, SYNGR3, SYCP1, PSG3, EFR3A, GJA9, OR10H2, DNAH2, PPM1A, ZNF510, POLI, OR2F1, YARS2, REV1, ZNF12, ACYP2,
BTBD7, GABRD, MAGI2, CCDC40, THNSL1, RBMXL2, GNRH1, EMSY, KCNJ14, IGF1R, MGAT4C, CACNG1, ANKRD1, FBXL7, OR2W1, DNALI1, H4C15, WNT3, GMPR, SPIN2A, PITPNM3, CYRIB, GABBR2, RNF5, INKA2,
RNF170, PI15, IFNA5, GPR25, PPEF1, DSG2, CETN3, GCM1, GOLGA6B, ANGPTL3, MCM9, SPATA17, ASPN, ZNF589, ATG3, PDE11A, PCDHA9, RINT1, THUMPD1, FGF23, TEP1, OR3A2, RPA4, AQP9, TAS2R9,
NPHP1, C8A, SPAG16, XCR1, PARP11, GH2, RAB33A, PAQR3, CNTN5, VEZT, MORC1, SOBP, UNC50, RIC3, H4C7, ENOPH1, ACAN, PAOX, SLC6A12, EVI2B, NUP153, ADAM8, SSTR1, ADAMTS6, ADGRL2,
OR7C1, EREG, TAS2R13, HOXA3, CSRNP2, CCL4, TNKS2, CAMKV, SCPEP1, SPATA31C1, ZNF235, TMEM51, CYSLTR2, OR2J2, KLHL1, C2CD2L, TMX4, TSKS, GPR32, PAH, TERT, ADGRL3, AP3B2, BBS9, BTN1A1,
NGFR, ABCC9, THSD4, CDX4, ANXA4, BTG4, ADAMTSL4, HNRNPH2, TLL1, INSIG2, FPGT-TNNI3K, DGKB, MEPE, GPR183, ARHGAP26, ADGRB3, USP2, TRANK1, B3GALT2, PPP1R13B, CNTN2, RLF, SLITRK3, EGFL6, SAMHD1,
POLK, GABRQ, NEB, KISS1, NAP1L3, PBOV1, CAMK2A, GAD2, EFHC1, CFAP43, IZUMO4, S100A5, ZNF8, TSTD2, SMG8, HRH4, LIPC, IL7R, CHST1, NACAD, AKAP5, MAPKAPK5, TIGD6, GNL3L, PROZ,
ASGR1, TRPC5, HIC1, MPC2, CDKL3, IL4, AASS, LHB, GREM1, NFKB2, SALL2, UPK3B, ZNF749, UCP1, H2AC11, HTR2C, SPICE1, SACM1L, CDH11, NTNG2, CNIH4, CAPN9, CACNA2D3, CHRNB3, CCT6B,
SLC16A5, CFAP45, MBL2, FRAS1, TRIM45, NR2C2, DGKH, HLF, HOXD12, INHA, CD9, H1-4, NUCB2, PAPPA2, BRS3

Decreased expression (328):
SLC7A5, MT2A, AKT1, ABCF3, MRPS2, PLOD3, CSK, RPS6KA1, CCT5, GFUS, DDIT4, ANXA2, TNIP1, FABP5, KRT14, TUBA4A, PFN1, PUF60, STUB1, PLK1, MSN, SEC61A1, OXA1L, ETFB, VAT1,
MRPL12, AMDHD2, POLR2I, EXOSC4, DERA, LOC112694756, FPGS, HSPB1, MRPS16, NFKBIA, ARFIP2, CDK4, TUFM, NAP1L4, ATP5F1B, PAFAH1B3, UQCR10, TWF2, HSPD1, PSMD2, PNKP, SDHB, TFDP1, USF2, CCT7,
TKT, TLCD3A, CARMIL1, MGAT4B, TGFBR2, ILK, DUS1L, CDCA4, MAPKAPK3, MVP, SORBS3, AXIN1, ADGRE5, DYNC1H1, LASP1, PGAM4, IER3, GNAI2, AFG3L2, CDK2, DCTD, GPS1, TM9SF3, EIF4H, CDC25B,
ZDHHC24, RPL8, AATF, RXYLT1, HRAS, PLCB3, PRMT5, ZYX, RFXANK, ACTN4, KIF2C, CDC20, PPP6R1, FAM50A, HSD17B10, CNN2, EIF4EBP1, FAM174C, MAPK3, CABIN1, VPS37B, UBE2S, PRB2, CBR1, NUDC,
TRIM28, TBC1D16, INTS3, NPLOC4, TCTN2, NAA10, ARPC5L, CD320, PRKCD, MICALL1, HGS, CDPF1, GYS1, GADD45GIP1, CD81, GTPBP6, CALR, MTA1, CTTN, DGAT1, SLC3A2, ZNF282, PTDSS2, MRPL30, LAGE3,
MAP2K2, CS, RUVBL2, PYCR1, GIPC1, ARMC6, ATP5F1D, UBA1, ZNF747, CLIP2, P4HB, SNX17, YIF1A, EXOC5, UBE2M, UQCRC1, GMDS, NIPSNAP1, MLEC, PARP1, POTEF, COG4, CLTB, CARS2, ACOD1,
ADGRA3, CIRBP, AP2M1, ZNF672, RNPS1, PIP4K2B, MOGAT1, UQCRFS1, DDX54, FARSA, ITGA6, NME4, CARM1, EIF3CL, CDC123, ASF1B, AP2S1, GPAA1, SMARCB1, HNRNPAB, ATP13A2, SERPINB6, CDC42BPB, NPDC1, CCT4,
SAC3D1, SAMM50, PSAT1, KLC1, STX10, PLIN3, SAE1, LAMB3, TSPAN4, PITPNM1, DBN1, DNPH1, ICAM3, DEF6, NFKB1, ATF5, PRMT1, PPM1G, COX5A, NDUFS8, NISCH, RPL18A, CLPB, NT5DC2, MYDGF,
ETHE1, DNTTIP2, NDUFV1, SSRP1, SPAG7, POLR3D, HNRNPUL1, RPL3, PPP1CA, WASF2, B4GALT2, DEAF1, IKBKG, ZMYND11, PSMB8, RPS6KA4, CAPNS1, MEN1, DCTN4, RHOG, HACD1, ECI2, HS2ST1, WSB2, SRMS,
PARN, DPP3, GRINA, COX10, SCAMP2, TPX2, ELL2, BCKDK, RBM10, RPS6KB2, CDK5RAP2, SH3BP1, PCBP1, ENTPD6, PSMB6, UNC13D, HSPBP1, SDAD1, PABPC1, ANP32B, AGPAT2, LRRC42, FOSL1, ATP5F1A, RIPOR1,
MAN2B1, MZT2B, RNASEH2A, WDR1, NHP2, TBC1D10B, ENDOG, EIF3B, WDR18, SMYD5, NPM1, HARS1, PPP2R1A, PPP1R14B, PSMB7, ECH1, PES1, CIAPIN1, SLC35F6, UCKL1, ADAMTS1, HDLBP, BUD23, BACE2, RANGAP1,
MAPKAP1, SLC1A5, ANAPC5, EP400, DHCR7, LAMC2, MCOLN1, ERCC1, BAD, UBC, PPRC1, ARL6IP4, PER1, PRRC2A, SLC6A15, RNF126, MT1X, TUBB4B, TXNDC5, ERCC2, ACTN1, MAPKAPK2, VPS4A, ARHGDIA, ANAPC1,
ATP13A1, DDB2, PCBD1, ANKFY1, GAA, TOMM40, NECAB3, KIF5B, INPPL1, SRSF9, TUBG1, IMP4, TMEM147, RPS9, FOXK2, BRMS1L, NQO2, STK11, POLD4, RBM42, MRPL23, PACS2, RPN1, TPM4, TUBB6,
STX1A, RHOT2, SYMPK

Set: CRCGN017_MCF10A.WT.HP_24H:O15
quinoline 11.24 um perturbation at 24 h in MCF10A.WT.HP (Carcinogenome)
